Oxiperomide
Homo sapiens, Enrichr library LINCS L1000 Chem Pert Consensus Sigs

Set type: genes differentially expressed after treatment with a drug or compound
Resource: https://maayanlab.cloud/sigcom-lincs/#/Download

Up-regulated or higher (240):
ABCC5, ACTN1, ADA2, ADAM22, AGR2, AKAP12, AKR7A2, ALDH1A1, ALDH2, ALDH9A1, ANXA3, ANXA6, ARHGAP26, ARHGDIB, ARID1A, ATP6V1D, B4GALT6, BCL2A1, BEX1, BGN, BHLHE41, BMP7, BSG, BST2, C1S,
C2CD5, CALR, CAPN6, CAPNS1, CCL20, CCNG2, CD151, CD52, CD55, CDC20, CDH3, CFD, CHI3L2, CILP, CITED2, CLEC11A, COCH, COG5, COG7, COL11A1, COL6A2, COXFA4L2, CST3, CSTA, CTSB,
CXCL1, CXCL12, CXCL2, CXCL3, CXCL5, CXCL8, DACT1, DAPK1, DCT, DLK1, DLST, DNTT, EDEM3, EEF1A2, EEIG1, ELOVL2, ENO2, EPHX1, EPS8, EREG, ETNK1, EXT1, F5, FABP7, FBL,
FBXO11, FHIT, FKBP1A, FLNA, FLNB, FN1, FSTL1, FXYD5, GABRP, GALNT12, GAS7, GFPT2, GOLGA8A, GOLGA8H, GPI, GREB1, GSTA4, HACD1, HAUS4, HHEX, HILPDA, HK2, HMOX1, IARS2, IFITM2,
IGFBP2, IGFBP4, IKBKE, IKZF1, IRS2, ISL1, ISLR, ISOC1, ITGAM, JAK1, JAM3, JARID2, KDM3A, KRT15, KRT19, KRT7, KRT8, LAPTM5, LCP1, LDB2, LMNB1, LOXL2, LRP1, LRRC8D, LSP1,
LTA4H, LTBP3, LTF, LYZ, MAGED1, MARCO, MELK, METRN, MFGE8, MGP, MGST3, MIA, MID1IP1, MMD, MS4A3, MSL1, MTMR11, MUC5B, MYB, MYBL1, MYO5C, NDN, NDRG2, NETO2, NID1,
NID2, NPIPB3, NQO1, NRCAM, NRIP3, NRN1, OPN3, OXA1L, PACSIN3, PAN2, PCSK5, PEG3, PEX11A, PGD, PHLDA1, PIK3CD, PITX1, PKM, PLAAT3, PLAC8, PLAUR, PLIN3, PLP1, PMP22, PNMA2,
POSTN, PPDPF, PRKAR2B, PROM1, PTX3, PXDN, RAB38, RASSF4, RNASE2, RNF130, RNH1, RNPEP, ROPN1B, RPS4Y1, RSRP1, SCD, SELL, SERPINA3, SFRP1, SFRP4, SINHCAF, SLC25A36, SLC25A6, SLC2A3, SLC5A6,
SLC6A14, SOD2, SORT1, SPARC, SPEN, SPINK2, SPINT2, SPRY2, SRPX2, ST6GALNAC2, STAR, STC2, TAF15, TALDO1, TARBP1, TBL1X, TCAF1, TCTA, TFF1, TFF3, THBS2, THBS4, TIAM1, TIMM9, TIMP3,
TKT, TLE4, TMEM164, TNFAIP2, TNFSF4, TNIP1, TPD52L1, TPM4, TST, TUBB2B, VAV3, VCAN, VLDLR, WASF2, YME1L1

Down-regulated or lower (245):
LYPLA1, TXN, CLIC5, ARG1, LPAR2, CFH, KLRB1, SCGB2A1, SLPI, CAST, PLA2G12A, MPZL2, PER3, ZNF266, BTG3, ADAMDEC1, CYP4B1, MECOM, ERBIN, FGFR3, ABCC4, SPOCK2, PPOX, CHN2, WFDC1,
KLK5, PNOC, EPHB2, NXN, HMGCS2, NAT1, PTGS1, CCL5, SFN, ZNF395, FPR3, MTCL1, TPST2, DIPK1A, FKBP4, CNBP, MSX1, ARL3, CXADR, CAMSAP2, FERMT2, LIMA1, BCHE, TESK1, MEIS1,
PPL, PTPRCAP, KIF5B, UPK1B, ETS2, NT5E, TUBA4A, LAP3, KRT17, DEFB1, MTRR, FABP1, PGAP3, SGCB, GZMH, RCAN2, CALD1, HIGD1A, RNASE1, TDO2, ABCG1, PHTF2, SAR1B, FOLR1, TAP1,
TPD52, SNAP25, ANPEP, CFI, TBC1D9, CFB, NECTIN3, AQP3, ZNF586, MEIS2, CLEC2B, NVL, MAP7, HSDL2, PPP1R10, PDGFRA, ARHGAP29, ZG16, PRUNE2, ARAP2, XCL1, FGFR2, TDP2, GRIA2, ADAM28,
SEMA3F, PCK1, SLC39A8, IDO1, CASP4, SNRPG, RTP4, FKBP11, ECI2, SLC26A2, OSBPL3, S100A2, TXNIP, SLC20A1, ATP2B2, DCLK1, UBL5, DAXX, ISG15, DPEP3, COXFA4, PRSS21, FKBP5, KLK7, GPM6A,
GZMB, NR3C1, IFIT1, REEP1, TACSTD2, IFT25, IGF1, PPP2R2B, CELSR1, CXCL14, UQCRQ, PTPRN2, IRF9, GUCY1A1, HSPB8, PLA2G4A, COX7A2, PCSK1, GNMT, CYCS, MX1, CXCL11, TFR2, HMGN3, KCNJ15,
ODC1, SNAI2, PALMD, GEM, NEDD9, RAI2, ITM2C, CARD10, HTRA2, SUV39H1, OSBPL10, SDHA, BRD3OS, MAF, FBXL12, TPH1, HAT1, DLX2, SCGB1D2, MT1F, ZBED2, CXCL9, WLS, AKR1C3, CGA,
LYPD1, FILIP1L, PDLIM1, MGMT, CP, PNP, MAMLD1, CPS1, TMPRSS3, MT1M, PBLD, GBP1, JCHAIN, DIMT1, MUC16, GPX7, ADIRF, CHN1, NMU, PIGB, TRIM26, CAV2, SPINK1, KRT6A, RND3,
SAR1A, DOK5, GZMA, ITIH1, GBA3, LIMCH1, NR4A2, NCKAP1, ARNT2, NDUFA8, SLC30A1, CPA3, ST6GALNAC5, TSPAN12, EGLN3, ITPRID2, CXCL10, KLF13, FRZB, NOTCH1, HABP2, FAM149A, CCDC86, GNAS, ACSL5,
PLPPR1, METTL5, SLC37A4, NKG7, DEGS1, PERP, GMPR, KLRK1, CASP7, DYRK3, KRT14, SLC22A1, SLC3A1, CD8A, SLC1A3, GRB7, SERPINI1, CLIC2, SLBP, CLC
